Screen: Cell-essential genes in OVMIU
Species: Homo sapiens
Database: BioGRID ORCS
Description: Genes with a Scaled Bayesian Factor (BF) greater than 0 were identified as fitness genes (hits) for this cell line in this CRISPR screen. The modified BAGEL analysis computed gene-level BFs by the sgRNAs by averaging them instead of summing them. A 5% FDR threshold was used.
Cells: OVMIU (Ovarian Cancer Cell Line)
Setup: Timecourse, 14 Days
Phenotype: cell proliferation
Library: Human CRISPR Library v.1.1 (CRISPRn, knockout, Cas9)
Format: Pool, negative selection
Genes scored: 17995
Analysis: BAGEL
Hit criterion: Score.1 (Bayes Factor) > 0.0
Study: Behan FM (2019), PMID 30971826

Hits (1258):
RGPD6, PLGLB2, TBC1D3F, FAM86B1, SNRPG, COXFA4, RGPD2, RPL34, H2BC9, POLR2A, UBL5, SNRPE, BCL2L1, VDAC1, YRDC, RPS28, NAPG, SNU13, RPS19, CRNKL1, RPL15, RPS5, RPS3, TRAPPC8, ERH,
H2AC14, RBMX, H2BC21, RPS23, RPS29, INTS11, ANKLE2, PCYT1A, RPL37A, CKAP5, MAGED4, CSE1L, RPL8, UQCRQ, LCE1E, RPS8, RPL30, AAMP, SNRPF, MYC, TOPBP1, VCP, RPS7, PHB1, PSMA6,
PHAX, RPL24, PRELID3B, GINS1, RINT1, KIF11, NPLOC4, THOC2, RPS12, PRELID1, RPL36A, PSMC3, ATP6V1A, EIF3A, BCL2L2-PABPN1, PUF60, RPL13, PGAM4, DDX56, SRSF3, RPS15, ELOB, POLD1, COPB2, POP1,
ACSL4, RBBP6, PPAT, RPL5, PPAN-P2RY11, RPL23, PAK2, VPS13D, PTPN23, RPL18A, POLR3B, RACK1, SARS1, EIF4A3, ACTR10, SFPQ, SF1, AGPAT2, EIF1AX, RPL14, POLE, PLK1, TMA7, RSL24D1, RPL3,
MYO1G, TINF2, CCNK, KIF23, RAN, NUS1, DARS1, VPS18, RRM1, RPL31, MCM2, KLF5, KAT8, OGT, DNM2, POLR1B, YY1, RPS18, CDC23, COPA, XAB2, ECD, KRT86, MCM7, DHDDS,
EFNA3, ARHGEF7, RPS4X, BUB3, HSPE1, CLTC, ATP6V0D1, ADSL, NOP58, CDK11A, NAPA, IGBP1, UQCR10, RPLP0, F8A3, GAK, WDR1, GINS4, LSM4, RPL27A, SOX17, RPL36, XRCC6, SMC4, CDC27,
SNRPD3, PIK3C3, ATP2A2, POLR2C, PSMB5, RRM2, FCF1, ALG2, CDT1, ANAPC5, HAUS6, RPP25L, RPL10A, TNPO3, RPA1, DHX37, ZNHIT2, EPRS1, USP5, ATP6V1G1, DAD1, EXOSC6, MDN1, ARGLU1, CCT4,
NDUFB9, RPL17, BRIX1, PPWD1, CDK2, POLE3, CTCF, POLR1F, EIF2B2, WDR74, HNRNPK, KIF18A, WEE1, MED20, MAT2A, TRAPPC1, PSMB6, DBR1, IPO7, SUPT16H, NEDD8, RSL1D1, CHEK1, PSMA3, RPL19,
PRP4K, CARS1, RPL6, AARS1, CAPZB, EIF3B, TSR2, ZNF335, RPL23A, THOC5, PPP1R12A, POLR2L, CDC16, PIK3CA, PPP1R10, ATP6V0C, NDUFC2-KCTD14, EXOSC3, LAS1L, SRP54, RPLP1, SNRPD1, TAF4B, SF3B5, EIF2B5,
ABCB7, SOD2, PRPF19, H2AC18, ETNK1, SRSF7, GTPBP4, PDCD2, LONP1, H2BC7, POP5, PPP1R11, RPA2, POLR1E, COX4I1, ATP6V1B2, RAB1A, HSPA8, NIP7, TAF5, POLR1C, CTPS1, SF3A2, U2SURP, TONSL,
PSMB2, PRPF38A, RPL32, AVPR1A, CTDP1, ATP5MG, SUPT6H, NKAP, COPG1, NUP160, XPR1, INO80, MDM2, ABCE1, ZBTB35, MRPL58, PLRG1, RPA3, RPL7L1, CDC45, PCNA, VPS25, CDC7, RPL35A, RPL7A,
MFN2, NDUFB10, RASA4, BMP8A, POLR1A, PPP6R3, SLC39A7, SF3B6, USP7, H2BC6, PPP1R2, MCM3AP, RBM25, SYS1, LSM3, CDK9, SART1, IARS1, RPS27A, MYO9B, QARS1, EEF2, PES1, RPL26, SMU1,
RAD51, TUBGCP3, RPL38, NSA2, SMC1A, ALG1, WDR43, DTL, GBF1, ARCN1, TOP2A, NCBP2, TUBA1B, EIF2S2, RBM14, USP37, COG3, CSTF3, USPL1, MT1B, UQCRFS1, NUP133, WDR33, UBR4, LSM7,
SNRPB, H2AC17, TOP3A, MFAP1, SIN3A, CEP192, GMPS, NSL1, RRP1, ROMO1, PSMB1, RPS16, LARS1, POLR3A, NCOA4, SNRNP27, MCM10, MED11, SNW1, TRAPPC4, LCE1A, NRDE2, EIF1, EXOSC8, PSMD2,
LYRM4, LYRM7, NOMO1, HSPA9, MEST, DYNC1H1, IRF2BP2, TTC27, INTS9, UFD1, TUBGCP4, RNF20, PREB, BDP1, NAA15, POLA1, MIX23, CCNE1, MAD2L1, DENR, COPS6, SLC30A9, AASS, PSMA2, YARS1,
DMAP1, SKP1, CCNA2, ARF4, LEMD3, PSMD13, RPL13A, NUMA1, AP2S1, SRCAP, VMP1, BTAF1, PARL, BYSL, ZNG1C, UBA52, ERCC2, IPO11, SLC7A1, SUPV3L1, TAF6, PCBP1, GOSR1, RIC1, COG6,
DDX42, HOXD13, SUPT5H, RABL2A, RABGGTB, SNRNP200, SF3B1, COPE, KANSL2, MAEA, EIF5A, HINFP, ZNF407, LRR1, PHB2, U2AF1, SPC24, ARMC7, EFTUD2, RPS9, CENPC, NOL11, TICRR, FDX2, ENY2,
ATP5F1A, H2AB3, HEATR1, RPF1, SRP19, RNMT, NELFCD, CFLAR, RER1, INTS2, CTR9, KIN, RPL11, NHLRC2, BTF3, FAU, DTYMK, CPSF3, BRF2, HGS, GTF2A1, PWP2, MRPL23, CDC5L, SF3A3,
H2BC11, RNF113A, DNAJA3, AP2M1, GPR20, DHX16, CDC73, MED21, ZNG1A, SOD1, PSMC6, SRSF11, SRSF2, NUDT21, NCBP1, RPS6, RUVBL2, SDHC, NDUFA6, GOLGA6A, CSNK2B, PRMT1, EIF3F, UBA2, NAA50,
KRTAP10-9, TBP, MED6, ARPC3, PSMB4, NAMPT, TSC22D2, EP400, AFG2B, H3C13, PPP1CB, MBTD1, TANGO6, MRPL17, NBAS, PSMB7, DHFR, VCY, PSMD3, LTV1, TRAPPC11, RPS11, POLR2F, SLC25A28, GFM1,
DNAJC8, THOC3, RPL27, RANGAP1, PCBD2, HDAC3, YKT6, EXOC3, MED28, BRD2, RCC1, MED14, SF3B3, HAUS1, DHX15, NUTF2, ELL, AK6, NACA, DDX55, PKMYT1, TFIP11, POLR1H, TIMM23, GPX4,
ATP6V1D, PARP11, COG1, RPL4, CAD, CEBPD, FCGR1BP, PCF11, AOAH, RBM42, SRPRA, ISCU, KARS1, EIF2B4, CLP1, CDC25A, AQR, DDX54, CDK1, OGA, NPAT, FARSA, NUF2, DDX28, BIRC5,
RAB3GAP2, ZNF830, H2BC4, PNISR, MRPL43, PGAM1, CFC1B, ATG3, POTEM, NT5C1B-RDH14, ANAPC1, NISCH, WDR70, CDC20, CDC123, CIAO3, EXTL3, SMC3, UPF1, NDUFB7, RAB14, MASTL, 729574, SART3, NOTCH2NLA,
ATAD5, CPSF4, SLC30A7, PSMB3, DDX21, NDUFA8, DSN1, SACM1L, KCNJ9, CRYAB, ACTR2, RHEB, TRRAP, LUC7L3, SLC12A7, KRTAP9-4, NDUFS2, OSBP, RPAP2, VMA22, TERF1, ATP1A1, H2BC3, PSMC4, NDUFS3,
RPS24, UBAP1, GPKOW, ANAPC4, PARD3, PAX8, H2AC7, PPP2R3B, ZMAT2, TXNL4A, NPM1, RBM22, HMGB3, UBA1, TOMM40, PTAR1, KDM2A, UBC, RACGAP1, ATP5PO, CCT3, TAF10, ADCK2, RPSA, PDCD11,
POLR2D, NUP107, TOP1, SNRPA1, PSMD6, MAX, ATP6V1C1, MIMS1, DDX18, MTPAP, CCT7, AKIRIN2, WDR46, TRAPPC5, NCAPD3, SNAPIN, LMNA, SPOUT1, CC2D1A, EIF2B3, IMP3, MRPS34, UTP20, HUWE1, SKIC3,
SDHD, NRBP1, NDUFA13, MRPS28, PTPN11, DHX38, PLK4, PSMC1, DCTN2, FAM204A, CEPT1, MVK, PPP1R15B, PIP5K1A, DUT, ATP6AP1, L3MBTL3, GTF2F1, WAPL, GNL3, BRPF3, KANSL1, PRIM1, NOP56, H2BC15,
DCTN6, PSMD1, RTF1, SNAPC4, MRPL35, OCRL, MED12, ZBTB11, SLU7, PICALM, KIDINS220, HAUS4, RPL22, MCM5, SCYL1, LSM2, KPNA4, KCNK9, TRAPPC13, PGRMC1, FARS2, METTL17, MRTO4, DNAJC17, EXOSC4,
COX6C, NDUFS5, FTSJ3, SDHAF1, SEC61G, PSMD12, DEFB114, DDOST, TIMM10, NIFK, BPGM, COG8, COPZ1, MARK2, CELSR2, UBE2I, INCENP, UQCC3, PSMD11, PTDSS1, EFL1, MARS2, PMF1-BGLAP, PAXBP1, VPS28,
POTEJ, NOL10, XRN2, ISCA2, SPDL1, RPL35, CHCHD1, UTP15, PM20D1, TBCC, NOP14, RSPH10B2, TUBG1, CDC42, HMGCS1, TFAM, PTMA, BOD1L1, POTEI, COQ10B, BAG4, PSMD7, GTF3C4, CLDND2, TSGA10,
ZNF207, NUP85, MRPL57, MRPS7, CCNC, SRSF1, NXF2, EIF2S1, IFITM3, TRPM7, GMPPB, KRAS, NVL, BACC1, ESPL1, RPL37, CCDC158, HNRNPA1, EIF6, AGTR1, MAGT1, H2AJ, THOC7, MRPL34, TUFM,
MAK16, TIMM13, SRF, CHRAC1, MCM3, SPCS3, TMEM126B, GARS1, CENPM, METTL18, USP39, CHMP6, RPS10, AMY1B, POU5F1, IMPDH2, PCNP, CCAR1, NOL8, KIF7, AURKA, INTS8, AK4, PAICS, TFEC,
KRTAP4-11, ACTB, COPS8, SNRNP25, PKLR, ANTKMT, POLR3F, POLR3K, TMEM183A, RBM17, RPRD1B, RFT1, NDUFA1, VARS1, MED9, PRPF8, ZC3H13, KLF16, CHMP3, VPS54, PDSS1, GTF2E2, PPAN, PRR13, LCE2B,
SNAP23, POLA2, SRP68, ZNF320, CNOT7, BRAP, MRPL32, RFC4, TUBGCP5, GTF3A, PMPCB, VIRMA, ZNF492, SBDS, NAA25, NXT1, RNGTT, DROSHA, ANAPC10, PSG11, ISCA1, SNRNP70, MED27, SF3A1, FAM153B,
NAA38, PCP4, MTIF2, RFC5, HEPN1, FAM32A, SUGP1, PISD, RTF2, KRTAP4-2, MDH2, PPIE, TRIM37, ANKRD34B, CSNK1A1, ZNF574, NDUFAF4, HNRNPU, ANAPC2, TSC2, WNK1, ARF1, DDX47, VPS37A, COX6B1,
KIF4A, MTRR, RAMAC, YEATS4, ATAD2, FBXO5, CHERP, AFG2A, KRTAP4-12, SH3BP5L, HS6ST1, ALG10B, EEF1A1, GTF2F2, ZNF585A, RRN3, ESS2, POLR2B, POLR3C, TMEM216, RPL21, NAIP, DUSP5, DNAJC9, RRAGA,
H2AC6, NFKB1, KIFBP, USP8, ARL11, GTF2B, BLTP1, CEP104, TCEAL3, NUP62, UTP4, BRD7, CXXC1, EIF2S3, ATP5F1D, BUD31, INPP5B, ZNF417, CEBPZ, ZBTB17, HAP1, HNRNPC, CDH1, DEFB128, NCKAP5L,
PTCD3, VSTM5, FAM156A, CTNNBIP1, HNRNPCL1, MED4, ORC1, PAM16, STAMBP, NDUFA11, AXDND1, RAB9A, NDUFS8, CCT6A, CCT5, WDR36, RPF2, NUDT11, NARS1, MRPS18A, MT1A, MECOM, MRPL41, XPO1, SRRT,
RSPRY1, EHMT2, H2AC4, OIP5, FBL, PSMC2, MIS18A, TUBGCP2, UBE3D, SBNO1, INTS12, WDR82, FIP1L1, TRAPPC2, WDR18, GLRX2, GRXCR2, EIF4E, FGG, RPL36AL, SNRPD2, ILF3, SAP30BP, KANSL3, SOWAHC,
LCE1F, RRP12, ZWINT, MTBP, ATP6V1H, ADRM1, PDE8B, DDX5, TRIAP1, ERAP1, EXOC1, PGD, CTDNEP1, NUP93, ODF1, LSG1, ATP5MF, KRTAP5-10, ERCC3, USP32, LETM1, ATP5MK, ATP11C, WDR75, PON2,
CCDC43, SMOC2, RPEL1, SEC13, CENPU, HSPD1, PLA2G4B, NSD2, PNO1, PRDM10, SCAF11, HNF1B, GZF1, MYBBP1A, SCAP, H2AC16, TTI2, MRPL40, DRAP1, ARHGAP5, ATP6V0B, USE1, HCFC1, DDB1, NUFIP1,
TCEAL9, SF3B2, ITPRID2, NFRKB, IDI1, ARL10, YPEL5, UBE2L3, FECH, XRCC4, POP7, PELP1, SRPK2, INTS10, SSRP1, SLC25A46, NRF1, VPS52, ESCO2, PIM3, LPGAT1, PIGK, TGS1, FOXS1, ARHGEF12,
HMGCR, PDCD7, CHD8, MRPL22, SOX2, HPCAL1, CRCP, MRPS21, RABGGTA, SEC61A1, RAB28, DNMT1, PRPF38B, ZPR1, DEFB118, DNAJC11, PEAR1, KPNB1, RPL18, DDX51, POLE2, IL17D, LTO1, DDIT4, LACTB,
POLD2, MRPL46, SHC3, TRMT5, CCIN, PSMC5, PDCD5, KCMF1, FGFBP3, POLD3, PPP1R7, DYNLL1, SKP2, SRP9, COPS4, PM20D2, NDOR1, XRN1, TSG101, MRPL10, STK3, ZCCHC9, COX6A1, TIMM22, NDUFC2,
DDX3X, INTS4, SBK1, H2AC15, TBC1D20, SF3B4, MAP1LC3B, EEF2KMT, RBM39, EIF4A1, SMG7, WARS1, MED22, MOB4, TBCD, HPD, CRKL, PLEC, PIGW, COPS2, VHL, MEPCE, LSM5, MAGED4B, ACTL6A,
SLC38A2, LIG3, OPA1, RCL1, PRC1, DAP3, PRPF6, HAUS7, RRP7A, PPIL4, KIAA1614, FRYL, AFG3L2, TXNL4B, PANK4, NAT10, ACTG1, IPPK, GTF3C1, DPY30, UBB, SCAF1, HLA-DQB2, THRAP3, TAF1,
GTPBP8, SEH1L, LRRC1, ZCCHC13, C4orf51, H2AC20, WDR7, PCDH17, RAD52, KMT2D, SMG5, GOSR2, SPINT2, LMTK1, TRIM49D1, PABPN1, ARHGEF5, MARS1, GLI1, TBL3, WDR12, LAMTOR3, LRP4, MRGPRX3, PPP2R1B,
ANGPTL5, CIAO2B, POLQ, KRR1, JMJD7-PLA2G4B, PZP, PNN, PITRM1, GPS1, PTP4A3, HAS1, TUBB, PDXP, MCRS1, ORC6, MRPL44, CD2AP, H1-8, ALDOA, MED31, ANXA13, SNAPC3, GTF3C2, UQCRB, RNF168,
MAGEA2, MITD1, RPL12, FSAF1, SSU72, ARPC4, TUT1, TRAPPC3, RPP38, RBFA, ATG14, GSTCD, UTP14A, GINS2, NKAIN4, LRRC37A3, DBN1, CCDC85C, BTBD6, BIRC2, MRPL45, STARD6, GUK1, CNTNAP2, BRAT1,
MCM4, SDHAF2, FNBP4, RHOXF2B, PCNX2, UBE2N, DHX8, WDR25, SNRNP35, MIPEP, CMPK1, PITPNB, KDM6A, PUSL1, PIK3C2A, ENPP3, PRPF40A, ELP4, GRB2, HMG20A, RPL9, ATP6V1E1, ARFRP1, HMGA1, TOR1AIP2,
ADCY8, ANAPC11, COPS5, LSM11, MED30, KDM1A, PDE12, MYG1
